SORD
Homo sapiens, CM4AI KOLF21J CRISPRi Gene Perturbation Atlas, Harmonizome

Up-regulated genes (201):
CKM KBTBD6 DDO EIF2S3B CIBAR2 GCSAML KCMF1 SLC2A2 CEACAM8 DOK5 MOXD1 PRSS37 OR56A3 ISG20 CLEC5A TKTL1 AGBL1 ARRB2 ZAP70 OTUD4 CD274 REELD1 C22orf31 PMP2 OR56B2
SPATS1 STMN4 TRPV5 LARP4 SIN3A MUCL3 BTNL2 OR52H1 C7orf57 EIF4E GALNT15 CFAP206 GJB3 CSF3R UBQLN3 OR51B5 ADTRP STRA8 METTL16 KCNJ11 RBBP4 EFCAB12 NKX6-2 ZNF627 PCDHB6
HMGCS2 OR1L6 ATOH7 SLC6A4 SMIM5 SCRIB THBS4 TRIM55 ISM2 MROH2A DNAJC15 PHF13 DAO CABP4 DHRS9 PLCH2 GK3 PHYKPL L3MBTL3 TYROBP MYPN NSMF CTAGE9 ADAT3 PCDHGC4
TMEM176A CAMLG ALPG WEE2 MIA NCBP2L RELT ETV7 INHBC OR52L1 FAM216A IL36R SPAG6 ABCA8 USP26 P2RX6 DCST1 DYTN ARMCX5-GPRASP2 MZB1 RGS4 TRAF4 KCNA2 UROC1 PRTN3
UTS2 LIN52 LRRC38 SLC22A13 RGS6 HDHD3 LACTBL1 KLHL33 ACSM4 ATP5MGL ANGPTL6 ACKR5 RMDN1 DNAJB7 CRB1 CLIP4 FGF9 SCNN1G BFSP2 BAAT ARL13B TAP1 CCN1 TXNDC8 AKAIN1
ZNF804A PCDHGB1 THSD8 DEFA5 MYO18B H3C13 NPR3 CKMT2 THTPA ANXA1 TDO2 KLF1 RTTN MBD4 POTEE DUSP13B ADAM2 EPN2 SYNE3 CLCF1 LCAT CCDC197 SLC22A7 CYCS OR9Q1
SST CLEC2A PCDHAC2 MS4A4A DMTN CHRNA1 TNMD FAM9B ZP2 DDX53 CA4 SCGB1A1 PDLIM7 PPA2 GOLGA8K OR8D4 TLE7 MS4A15 PAG1 MYOZ2 C9orf57 TMEM132C PROS1 TYW1B MAGOHB
TTC22 CLNK MGAT5 NDUFB8 ZNF75A PCP2 TRADD CELA3B PRIMA1 RD3 ABCC11 BHLHE22 SCN10A GPR37 CD80 GPM6B GNLY DMPK TYRP1 SLC25A38 GET4 FNDC9 ITGB6 DNAI2 C10orf53
UMOD
